Organism: Homo sapiens
Source: Enrichr library LINCS L1000 Chem Pert
Set type: genes differentially expressed after treatment with a drug or compound
Resource: https://clue.io/

Up-regulated or higher (79):
AOX1, ARHGAP12, ARHGEF18, ATP1B1, ATP6V0A1, ATP6V0C, BAG3, BAIAP3, BBLN, BDH2, BRD3OS, C2orf68, C2orf72, CAPRIN1, CCND1, CCND2, CDH3, CEP104, CERK, CHAC1, CLCN4, CLDN18, CNMD, CPNE6, CYP51A1,
DCSTAMP, DOCK6, DTNA, EDA, EFR3B, ETHE1, FGFR4, FSD1, GNL3L, HAVCR1, HDC, HEXA, HUNK, HUS1, IGLV6-57, IL12A, IL13RA1, INO80B, INTS9, IPPK, ITGA4, KDM4B, KLHL27, KRT12, KRT13,
LOC145678, LSM14A, MAB21L1, MARS1, MLEC, NCR1, NOX1, NOX4, NPAS2, NPHP4, PARD3, PATJ, PDLIM4, PGAM1, PHKA1, PLA2G2E, POLR2I, PPP2R5D, PSG1, SIGLEC8, SMYD3, SPICE1, SPP1, TAFAZZIN, TGM2,
TM9SF1, XPNPEP2, ZWILCH, ZWINT

Down-regulated or lower (31):
- BRCA2 (BRCA2 DNA repair associated)
- ATP2A3 (ATPase sarcoplasmic/endoplasmic reticulum Ca2+ transporting 3)
- ASGR2 (asialoglycoprotein receptor 2)
- IGFBP1 (insulin like growth factor binding protein 1)
- ADRA1A (adrenoceptor alpha 1A)
- APOD (apolipoprotein D)
- GAR1 (GAR1 ribonucleoprotein)
- CACNB1 (calcium voltage-gated channel auxiliary subunit beta 1)
- DCAF6 (DDB1 and CUL4 associated factor 6)
- APOC4 (apolipoprotein C4)
- BAHD1 (bromo adjacent homology domain containing 1)
- RAB27A (RAB27A, member RAS oncogene family)
- B3GALT1 (beta-1,3-galactosyltransferase 1)
- ABHD2 (abhydrolase domain containing 2, acylglycerol lipase)
- CETN3 (centrin 3)
- APRT (adenine phosphoribosyltransferase)
- DNAH9 (dynein axonemal heavy chain 9)
- NCK2 (NCK adaptor protein 2)
- IGFBP2 (insulin like growth factor binding protein 2)
- CIB2 (calcium and integrin binding family member 2)
- OXA1L (OXA1L mitochondrial inner membrane insertase)
- DEPDC1 (DEP domain containing 1)
- CD86 (CD86 molecule)
- IL16 (interleukin 16)
- ASH1L (ASH1 like histone lysine methyltransferase)
- PSIP1 (PC4 and SRSF1 interacting protein 1)
- ESR1 (estrogen receptor 1)
- AGXT (alanine--glyoxylate aminotransferase)
- HNRNPH2 (heterogeneous nuclear ribonucleoprotein H2)
- BRF2 (BRF2 general transcription factor IIIB subunit)
- APEH (acylaminoacyl-peptide hydrolase)

Gene list: CPC004 HCC515 6H-amiodarone hydrochloride-10.0
